CRCGN015_MCF10A.TP53.M_24H:A19
Homo sapiens, Harmonizome dataset Carcinogenome Chemical Perturbation Carcinogenicity Signatures

n-[4-(5-nitro-2-furyl)-2-thiazo?lyl]formamide 98.33 um perturbation at 24 h in MCF10A.TP53.M (Carcinogenome)

Set type: small molecule perturbation
Association: gene-small molecule perturbation associations by differential expression of gene following small molecule perturbation
Measurement: gene expression by L1000 assay

Increased expression (19):
- STIMATE (STIM activating enhancer)
- ZBTB35 (zinc finger and BTB domain containing 35)
- CNRIP1 (cannabinoid receptor interacting protein 1)
- CDKN1B (cyclin dependent kinase inhibitor 1B)
- PAF1 (PAF1 component of Paf1/RNA polymerase II complex)
- MKNK1 (MAPK interacting serine/threonine kinase 1)
- TRAM2 (translocation associated membrane protein 2)
- CORO1A (coronin 1A)
- FCHO1 (FCH and mu domain containing endocytic adaptor 1)
- CASP7 (caspase 7)
- RBM7 (RNA binding motif protein 7)
- TGFB3 (transforming growth factor beta 3)
- CEP192 (centrosomal protein 192)
- CCNA1 (cyclin A1)
- WARS2 (tryptophanyl tRNA synthetase 2, mitochondrial)
- SNX7 (sorting nexin 7)
- CEP57 (centrosomal protein 57)
- ADRB2 (adrenoceptor beta 2)
- ECHDC3 (enoyl-CoA hydratase domain containing 3)

Decreased expression (20):
HMG20B, TRAPPC3, DHRS7, ALDH7A1, CCNB1, GRWD1, FPGS, LRPAP1, ANKRD10, BASP1, CDKN2A, SGK1, MAP4K4, MRPS15, ILK, AGO1, CXCL5, ERBIN, ZYX, MAP7D1
